Set: BRD-K20755323_-666_HT29_6.0_h_40.0_um
Species: Homo sapiens
Database: Harmonizome dataset LINCS L1000 CMAP Signatures of Differentially Expressed Genes for Small Molecules
Set type: small molecule perturbation
Association: gene-small molecule associations by differential expression of gene following small molecule perturbation
Measurement: gene expression by L1000 assay

Increased expression (30):
- XBP1 (X-box binding protein 1)
- STT3A (STT3 oligosaccharyltransferase complex catalytic subunit A)
- RCAN1 (regulator of calcineurin 1)
- HSPA13 (heat shock protein family A (Hsp70) member 13)
- GFPT1 (glutamine--fructose-6-phosphate transaminase 1)
- SSR3 (signal sequence receptor subunit 3)
- 1060P11.3
- SEL1L (SEL1L adaptor subunit of SYVN1 ubiquitin ligase)
- FKBP11 (FKBP prolyl isomerase 11)
- PDIA4 (protein disulfide isomerase family A member 4)
- DDIT3 (DNA damage inducible transcript 3)
- NUCB2 (nucleobindin 2)
- SEC24D (SEC24 homolog D, COPII component)
- ELANE (elastase, neutrophil expressed)
- TIPARP (TCDD inducible poly(ADP-ribose) polymerase)
- PDIA6 (protein disulfide isomerase family A member 6)
- WFS1 (wolframin ER transmembrane glycoprotein)
- DDIT4 (DNA damage inducible transcript 4)
- PDIA3 (protein disulfide isomerase family A member 3)
- GLRX (glutaredoxin)
- MANF (mesencephalic astrocyte derived neurotrophic factor)
- SDF2L1 (stromal cell derived factor 2 like 1)
- CRELD2 (CRELD disulfide isomerase 2)
- PPIB (peptidylprolyl isomerase B)
- BAG3 (BAG cochaperone 3)
- DNAJB9 (DnaJ heat shock protein family (Hsp40) member B9)
- HSPA5 (heat shock protein family A (Hsp70) member 5)
- HERPUD1 (homocysteine inducible ER protein with ubiquitin like domain 1)
- SRSF6 (serine and arginine rich splicing factor 6)
- HSP90B1 (heat shock protein 90 beta family member 1)

Decreased expression (2):
- NFIB (nuclear factor I B)
- RGS2 (regulator of G protein signaling 2)
